Organism: Mus musculus
Source: Enrichr library RummaGEO DrugPerturbations 2025
Set type: genes differentially expressed after treatment with a drug or compound
Resource: https://rummageo.com/

Up-regulated or higher (112):
Birc2, Tff2, ZNF189, Tmem50b, Wls, Pdlim5, Acer3, Ece1, Lamc1, Atg4a, Mpc2, Ccdc80, Msrb3, Aplp2, Ca13, Efnb1, Stradb, Elmod2, Ifngr1, Sec62, Orai1, Susd6, Gpx1, Dstn, Rarb,
Bmf, Mmp14, Wnt4, Dusp8, Acta2, Smad6, Ppic, Pigk, Sertad4, Adra1b, Nr1i2, Chmp4c, Sema3d, Abcg2, Pipox, Mgst1, Adgrg1, App, Slc49a4, Babam2, Fpgt, Ptgr2, Filip1l, Hacd4, Dipk2a,
Higd2a, Sh3bgrl, Pde8a, Selenop, Aamdc, Iscu, Sema3c, Cd81, Tmem123, Timp2, Spmip11, Ambp, Lpl, Smad9, Tmt1b, Hsdl2, Sorl1, Tprg1l, Arf4, Cyp1b1, Csrp1, Gulp1, Syt11, Ttc28, Rtl3,
Slc39a11, Nt5c1b, Calm2, Slc25a20, Lyplal1, Slc35a5, Maoa, Parm1, Gclc, Tmprss2, Slc35f5, Gmds, Vwa8, Mmp28, Itgb8, Gdap2, Etfdh, Id3, Pnpla2, Snx7, Hsd11b2, Nts, Sptlc2, P4ha3, Tmem98,
Prkci, Dio1, Ephb3, Nbdy, Myl6, Creg1, Atoh8, Amotl2, Hsbp1, Gxylt2, Ugp2, Tcaf1

Down-regulated or lower (111):
- Acsbg1 (acyl-CoA synthetase bubblegum family member 1)
- Adcyap1 (adenylate cyclase activating polypeptide 1)
- Adsl (adenylosuccinate lyase)
- Ahcy (S-adenosylhomocysteine hydrolase)
- Amotl1 (angiomotin-like 1)
- Ank1 (ankyrin 1, erythroid)
- Arap3 (ArfGAP with RhoGAP domain, ankyrin repeat and PH domain 3)
- Arhgap45 (Rho GTPase activating protein 45)
- Asgr2 (asialoglycoprotein receptor 2)
- Bltp3b (bridge-like lipid transfer protein family member 3B)
- Bmal2 (basic helix-loop-helix ARNT like 2)
- Cacna1i (calcium channel, voltage-dependent, alpha 1I subunit)
- Casp3 (caspase 3)
- Ccdc88b (coiled-coil domain containing 88B)
- Ccr7 (C-C motif chemokine receptor 7)
- Cda (cytidine deaminase)
- Cdyl2 (chromodomain protein, Y chromosome-like 2)
- Ceacam16 (CEA cell adhesion molecule 16)
- Chsy1 (chondroitin sulfate synthase 1)
- Cmas (cytidine monophospho-N-acetylneuraminic acid synthetase)
- Cpne9 (copine family member IX)
- Cysrt1 (cysteine rich tail 1)
- Ddx28 (DEAD box helicase 28)
- Dhx34 (DExH-box helicase 34)
- Disp2 (dispatched RND transporter family member 2)
- Dlgap1 (DLG associated protein 1)
- Dnph1 (2'-deoxynucleoside 5'-phosphate N-hydrolase 1)
- Dntt (deoxynucleotidyltransferase, terminal)
- Dock8 (dedicator of cytokinesis 8)
- Dpep2 (dipeptidase 2)
- Dusp5 (dual specificity phosphatase 5)
- Edil3 (EGF-like repeats and discoidin I-like domains 3)
- Efcc1 (EF hand and coiled-coil domain containing 1)
- Emp2 (epithelial membrane protein 2)
- Etv4 (ets variant 4)
- Evi2a (ecotropic viral integration site 2a)
- Fam110a (family with sequence similarity 110, member A)
- Fgd6 (FYVE, RhoGEF and PH domain containing 6)
- Fmnl3 (formin-like 3)
- Fosl1 (fos-like antigen 1)
- Galk1 (galactokinase 1)
- Gcat (glycine C-acetyltransferase (2-amino-3-ketobutyrate-coenzyme A ligase))
- Gpsm3 (G-protein signalling modulator 3 (AGS3-like, C. elegans))
- Hao1 (hydroxyacid oxidase 1, liver)
- Has2 (hyaluronan synthase 2)
- Havcr2 (hepatitis A virus cellular receptor 2)
- Hmga1 (high mobility group AT-hook 1)
- Hmga2 (high mobility group AT-hook 2)
- Ido1 (indoleamine 2,3-dioxygenase 1)
- Ido2 (indoleamine 2,3-dioxygenase 2)
- Igfbp3 (insulin-like growth factor binding protein 3)
- Il34 (interleukin 34)
- Itga4 (integrin alpha 4)
- Itgb7 (integrin beta 7)
- Kcnn4 (potassium intermediate/small conductance calcium-activated channel, subfamily N, member 4)
- Klk9 (kallikrein related-peptidase 9)
- Lrwd1 (leucine-rich repeats and WD repeat domain containing 1)
- M1ap (meiosis 1 associated protein)
- Map2k6 (mitogen-activated protein kinase kinase 6)
- Mast4 (microtubule associated serine/threonine kinase family member 4)
- Milr1 (mast cell immunoglobulin like receptor 1)
- Mrc1 (mannose receptor, C type 1)
- Mtcl1 (microtubule crosslinking factor 1)
- Mthfd1l (methylenetetrahydrofolate dehydrogenase (NADP+ dependent) 1-like)
- Mybbp1a (MYB binding protein (P160) 1a)
- Nckap1l (NCK associated protein 1 like)
- Noc2l (NOC2 like nucleolar associated transcriptional repressor)
- Nrcam (neuronal cell adhesion molecule)
- Nsun2 (NOL1/NOP2/Sun domain family member 2)
- Nudt21 (nudix hydrolase 21)
- P2ry12 (purinergic receptor P2Y, G-protein coupled 12)
- Paox (polyamine oxidase (exo-N4-amino))
- Parvb (parvin, beta)
- Pcsk1n (proprotein convertase subtilisin/kexin type 1 inhibitor)
- Pdk1 (pyruvate dehydrogenase kinase, isoenzyme 1)
- Phc2 (polyhomeotic 2)
- Pi4k2b (phosphatidylinositol 4-kinase type 2 beta)
- Piezo2 (piezo-type mechanosensitive ion channel component 2)
- Prim2 (DNA primase, p58 subunit)
- Prodh (proline dehydrogenase)
- Prrg4 (proline rich Gla (G-carboxyglutamic acid) 4 (transmembrane))
- Prss22 (serine protease 22)
- Ptprn (protein tyrosine phosphatase receptor type N)
- Rai14 (retinoic acid induced 14)
- Rasa3 (RAS p21 protein activator 3)
- Rbbp8nl (RBBP8 N-terminal like)
- Rnf126 (ring finger protein 126)
- Rnf217 (ring finger protein 217)
- Rpl13 (ribosomal protein L13)
- Rpl8 (ribosomal protein L8)
- Rps2 (ribosomal protein S2)
- Ruvbl2 (RuvB-like AAA ATPase 2)
- Scg2 (secretogranin II)
- Scin (scinderin)
- Sfxn5 (sideroflexin 5)
- Spp1 (secreted phosphoprotein 1)
- Shmt1 (serine hydroxymethyltransferase 1 (soluble))
- Siglec15 (sialic acid binding Ig-like lectin 15)
- Slc14a1 (solute carrier family 14 (urea transporter), member 1)
- Slc4a11 (solute carrier family 4, sodium bicarbonate transporter-like, member 11)
- Smim36 (small integral membrane protein 36)
- Soat1 (sterol O-acyltransferase 1)
- Srd5a1 (steroid 5 alpha-reductase 1)
- Stc1 (stanniocalcin 1)
- Tiam2 (T cell lymphoma invasion and metastasis 2)
- Tmem163 (transmembrane protein 163)
- Tmem179 (transmembrane protein 179)
- Tmem95 (transmembrane protein 95)
- Ubash3b (ubiquitin associated and SH3 domain containing, B)
- Upp1 (uridine phosphorylase 1)
- Vcpkmt (valosin containing protein lysine (K) methyltransferase)

Gene list: GSE217405 0 V 2 OSIMERTINIB MOUSE
Study: GSE217405
